# HRH1 knockdown 96h A375

Organism: Homo sapiens
Source: Enrichr library L1000 Kinase and GPCR Perturbations
Set type: genes differentially expressed after knockdown, knockout, mutation or overexpression of the named gene
Resource: https://clue.io/

Up-regulated or higher (300):
TBC1D16, PCDHA5, EIF6, BTBD1, CDK5R1, PKD1, TSKS, RGS12, FSCN1, ASCL3, P4HTM, CFDP1, RPS25, CAPN9, FLII, RGN, A4GNT, PLCB3, ALPI, HOXB8, ZNF556, MSANTD2, PIPOX, RPL13, S1PR2,
LOC646934, KMT2D, SLC35C1, AMH, KARS1, PPP2R2B, PCDH12, ABL1, HGC6.3, WSCD2, NCAPG, MKRN7P, CGA, MUM1, MAST1, SIPA1L3, SNTG2, CLUHP3, CELF3, NR0B2, BFAR, DNAJA4, CEP164, MAP7D3, EXOSC4,
TBL3, FMNL1, IFT38, SDC2, TCP1, ELP6, PPIE, RPL14, SGF29, EPN2, NLGN3, KXD1, FBXL15, PAX1, F10, ATXN8OS, NENF, NAA60, RPL37A, VNN2, RPA4, TRIM23, AURKC, STN1, VASP,
TDG, SIK2, RRP9, FOXO4, VPS33B, KIFBP, ZNF506, COQ8A, NFKBIL1, OR7C1, PDHA1, HS6ST1, MRS2, PLA2G2D, SOX9, PIK3IP1, SPATA7, FAM20B, ECSIT, LRRC42, TUT1, ENOX2, EPPK1, ADH6, IFRD2,
PRM1, DVL2, MYO9A, LOC100287590, SPINK4, MTF1, KCNH1, IZUMO4, BLCAP, PPP1R9A, RGSL1, RPAIN, NMUR1, SOAT2, TRAPPC13, LAGE3, QTGAL, GBE1, RTL8A, DUSP22, FAM215A, CCIN, AURKAIP1, RXRB, RAB15,
PPIP5K1, TCEA2, AGPAT3, DNAJC4, DDX28, PAM16, PKNOX1, DALRD3, CDCA4, BBS9, IFT25, SNRNP25, RAPGEF1, RPS6KB2, TRPC2, CXCL2, PPARD, GPR137, EPM2A, NAB1, UROD, FHIP2B, EIF3E, VASH2, HLX,
ATP6V1C1, WIF1, BCL2L10, ABHD14A, OSTM1, TCAF1, RPLP2, KLHL4, TMED1, IGKV1-5, TMUB2, P2RX2, GLMN, THRA, ABO, CIRSR, SPIN1, RAB38, VPS11, RRP12, USE1, SIKE1, KCNC2, CCT8, POGLUT1,
ATP5MG, CGRRF1, SIX5, FGFR2, NEUROG3, HAP1, EEF1AKMT2, ATG3, BBIP1, ABHD6, ADGRB2, TYK2, OSBPL7, CHRM4, SLC18A3, RPL23AP32, TRIM62, KCNIP1, PCDHGA11, PRKCQ, SSBP1, MGAT5, PHKG2, MEAF6, RPL37,
RAPGEF4, SAYSD1, NRSN2, DLGAP4, RPS28, VCX2, ACTL7A, TMEM143, JMJD6, ACOX1, PDCD2, SIGLEC7, SETD3, PCNX2, DHRS7B, MAP4K5, TRAPPC9, APC2, ITPR2, CEP104, PEX16, DAP3, ATF6, GRM3, C10orf88,
GSTM5, PDCD6, TMEM74B, NME5, MCOLN1, MNMIP1, ZNF329, KLHL22, CYP2R1, TTLL5, GLG1, MAPK4, SMC3, ZFAND6, MAG, ZBTB17, CCDC70, RANBP1, GABRB1, SLC24A2, CSNK1G1, H2AC4, TRMT1, COLQ, BIRC7,
ZFTRAF1, GLOD4, HCN2, SFN, KIR3DX1, HERC1, HTR1A, GJA3, NR1D2, ITIH1, FBL, EPCIP, PSG11, DOCK6, DCAF4, IRF5, PIGL, TUSC2, KIR2DS4, BTK, EXTL3, DNAH17, FGF7, DNAAF11, AGAP2,
LAMC2, CLEC16A, CIAO2B, USP9X, ARFIP2, AGO1, KIAA0509, PLIN3, HOXA6, PAX2, INTS1, ACOT8, STEEP1, DEAF1, SDHB, ZNF280B, PARD6A, MRPL57, CLCN1, TECPR2, GALK2, TDRD12, MAP2K7, PDIA3, CCDC92

Down-regulated or lower (300):
AANAT ABHD17B ACADL ACP1 ADAM19 ADAM2 ADAM7 ADAMTS12 ADGRE3 AGFG2 AGTR2 AKAP8 ALDOAP2 ANP32CP ANXA13 AR ARF4 ARFGAP2 ARIH2 ASIP ATXN10 AUNIP AZGP1P1 B4GALT3 BCAP29
BIRC5 BLVRB BMP10 BUB1 C11orf58 C3 C5 CAMK2G CAPRIN1 CAT CBX2 CBX5 CBX8 CCDC9 CCNB1 CCND3 CD4 CDC27 CDH18 CDK18 CDK2 CDK2AP1 CDKL2 CELSR1 CENPN
CEP97 CFAP74 CHD1L CKAP2 CLEC1A CLEC1B CLSPN CNGB3 COBLL1 CREBL2 CRHR2 CSNK1A1 CTNNA3 CYCS CYP2A7 CYP2J2 CYRIB DAG1 DCLRE1B DDX3X DEDD DISC1 DLEU1 DNM2 DOCK2
DPH5 DSCC1 DUS1L EEF1E1 ENTPD5 EPB41L4A EPHB2 EPOR EXO1 EXOG FASLG FBXO5 FCN2 FERRY3 FOXD2 FSTL4 FTL FZD2 G6PC3 GABRB2 GAS8-AS1 GDAP1 GFPT2 GGA2 GLE1
GNA13 GNB1 GNL3LP1 GPR4 GPR50 GPX5 GRM8 GTF3C2 GUCA1A GUCY1A2 HCG4B HIPK3 HIVEP3 HMGN5 HOXA1 HOXC5 HSD11B2 HSD17B11 HYDIN IBA57 IFNA10 IFNA21 IFNA7 IL1RAPL1 INHBE
INTS12 IQCE KCNA10 KCNA2 KCNJ10 KCNJ3 KDELR2 KIAA1654 KIF13A KIF24 KITLG KLHL35 KLRK1 KRT37 LAD1 LAMA3 LCP1 LEF1 LILRA5 LINC03124 LPCAT3 LZTS1 MAD2L1BP MAGEC2 MAN1A2
MAP3K9 MAPK8 MASP1 MCM3 MED31 MELTF METTL17 MIR622 MMP27 MOCOS MORC3 MTHFR MTNR1B MYCT1 NAA16 NCKAP1 NDST3 NEMP1 NES NFKBIA NOD1 NUDT7 NUP153 OLR1 PAK2
PALS1 PARD6B PARP4 PCYT1B PDAP1 PDE6A PEA15 PGGT1B PGRMC1 PHLPP2 PIGC PLAA PLD1 PLEKHG6 PLSCR1 PMP22 PNPO POGZ POLA2 POLR2D POLR3C POLR3F PPP1R11 PRDM2 PRKCI
PRR5 PRSS21 PSMB8 PSMD7 PXN R3HCC1L RAB30 RAB4B RAMP3 RASL12 RBBP4 RDH8 RERE RHBDF2 RNFT1 RPL13A RPL13P5 RPL27 RPS15A RTN4 SARS2 SCAMP2 SCEL SCLY SCN7A
SDAD1 SELENBP1 SEMA3D SEMA7A SETD5 SFMBT1 SHBG SIGLEC6 SIRPB1 SKA1 SLAMF1 SLC16A6 SLC17A1 SLC1A6 SLC22A2 SLC30A4 SLC35F2 SLC6A5 SLC8A1 SLITRK2 SMAD5-AS1 SNTB1 SNX13 SORT1 SP140L
SPAST SPTLC1 SPX STK25 SUOX SYN3 SYNGR1 SZRD1 TAPT1 TBC1D29P TBXT TCL6 TES TEX2 TEX28 TGFB1 TGFBI THTPA TIMM9 TKT TM9SF1 TMED5 TMEM109 TMPRSS11E TMX1
TNFRSF17 TNFSF8 TNK1 TRD TREM2 TSPAN4 TTF1 TYMS UBAP1 UBE2L6 UBIAD1 ULK4 USP15 USP9Y VAMP4 WEE1 WIPF1 YAP1 ZCCHC4 ZIC4 ZNF180 ZNF221 ZNF227 ZNF41 ZSCAN12
